Gene set: GSTP1
Organism: Homo sapiens
Source: Harmonizome dataset CM4AI KOLF21J CRISPRi Gene Perturbation Atlas
Set type: gene perturbation
Association: gene-gene perturbation associations by differential expression of gene A following perturbation of gene B
Measurement: gene expression by RNA-seq
glutathione S-transferase pi 1. Glutathione S-transferases (GSTs) are a family of enzymes that play an important role in detoxification by catalyzing the conjugation of many hydrophobic and electrophilic compounds with reduced glutathione. Based on their biochemical, immunologic, and structural properties, the soluble GSTs are categorized into 4 main classes: alpha, mu, pi, and theta. This GST family member is a polymorphic gene encoding active, functionally different GSTP1 variant proteins that are thought to function in xenobiotic metabolism and play a role in susceptibility to cancer, and other diseases. [provided by RefSeq, Jul 2008] (NCBI Entrez Gene Database, 2950)

Increased expression (226):
LMX1B, AKR7A3, HIC1, BHLHA9, SOST, LYNX1, SLC45A2, CD22, PLIN1, KIF12, GALNT5, CDCP2, DLK2, AGXT2, TUBB8, LDHC, ZNF503, PCDHA6, CHRD, MEPE, DEPP1, ADCY4, ASB17, CX3CL1, TSSK4,
RAET1E, XPNPEP2, TXNDC8, FOLR1, SPINK6, ZACN, SCN2B, FGF21, SCGN, NPAP1, USP26, MAGEA8, MUC6, OPRL1, TNFSF18, CRH, DIRAS2, C19orf67, NUGGC, ADAD2, DSPP, TLX3, STING1, SLC35G5, PKP1,
TM4SF1, OSGIN1, OR2J2, KCNJ9, PAX2, OLIG2, BSX, RGS9BP, SPATA31F1, AVPR1B, MYH4, MOSPD1, MLN, RSPH4A, ASB9, RDH8, WNT16, DOK7, ROPN1L, ZAR1, THSD8, CALHM4, SMIM31, CFAP206, DIPK1C,
CCDC198, GASK1B, HAO2, C3AR1, TSPAN1, ARMCX5-GPRASP2, UGT2B4, PDE1B, C1orf162, GOLGA7B, TMEM235, SLPI, TNFRSF19, DTHD1, PCDHA2, ACTL10, BARHL1, PIWIL3, KCND3, CLEC6A, DLK1, WDR93, NPIPB8, GPR84, PCK1,
CCR7, FOXI2, LIPC, PIK3R6, CPA2, HBE1, NXNL1, SMIM23, KLHL41, EMX2, TBC1D10C, ERICH6B, WFDC9, KCNK3, GNA14, APOL1, AQP1, OR56B1, FGF10, POTEI, OR1B1, MAGEB17, NACA2, MYF6, HPX,
SULT2A1, DEFA5, DPH7, KRTAP10-6, OR8J1, HPGDS, CCNA1, NPY2R, C22orf31, CFH, FCRL2, ZC3H12D, POU2AF1, TMEM139, LMOD3, TEKT5, PLA1A, TMPRSS6, FAM135B, SVOP, LRRC15, SLC36A3, SLC51B, MAPK8IP2, SP9,
NEUROD2, CCDC83, HMX3, DBH, NAA11, TAS2R19, BHMT2, GALP, FXYD2, ACY3, LGALS2, MMP12, FOXP3, MYO16, TGM6, NPIPA8, HEPN1, KCNA1, MAS1, PF4V1, HEPACAM, LYPD3, LARS1, PTPRQ, GXYLT2,
LIPT2-AS1, UBE2L5, PRLR, APELA, C15orf61, RUNDC3A, DR1, RAB10, IQCJ, BBLN, DROSHA, MTCL1, STAG3, SERPINF2, H4C14, QRFPR, CEPT1, ATG7, ZNF799, HROB, CARNS1, GNB2, LRRK1, RFLNB, ZNF618,
USP15, SSUH2, SOX15, NUMA1, SLC23A3, C2orf80, ASCC1, SMC2, SLC36A4, EIF5AL1, ZBTB7C, MAN1A1, SLC20A1, HMGCR, SPSB1, ZGRF1, CLMP, USP5, C16orf96, CENPB, HMCES, PIF1, IRF9, TCEA2, ERCC3,
ENTPD6

Decreased expression (150):
CMKLR1, RBM24, SPTBN5, NCR1, KCNK7, GSTP1, ICAM4, SAXO5, LIF, ENPP6, SEC22C, AQP7, CRYGA, HLF, PITX3, SPINK13, FIBP, UNC13C, PTGS1, ROM1, CD226, ARHGEF16, NFE2, HSPE1, KCNH3,
MAP3K5, DGKQ, ABHD15, OAS3, TPBGL, POTEJ, ASCL3, HSPA1L, SKIC8, THRSP, PDCD1LG2, TRPM2, NTN5, SYNPO2L, NME5, FAIM2, CIMIP4, ADH1A, HLA-DPA1, FBXO40, SFTPD, BDKRB2, CHRND, KLB, KIAA1328,
CDH10, PCDHGA7, PAICS, FIMP1, SLC2A7, SPATS2, UBALD1, SPMIP6, SLC17A7, DNPH1, NARS1, FANK1, SELENOI, MSH4, SERBP1, IL6R, THOC7, OXSM, DRAXIN, CSDE1, LZTS2, VPS9D1, SNN, TCAF1, FLVCR2,
TPRKB, CSMD3, DPF3, DDX47, SFN, SPDYE2B, PDK3, CBLC, RECK, GRINA, PLEKHJ1, SIX5, KMT2A, OLIG1, NLRP10, FAM8A1, DOCK9, FMR1, TMTC1, INTS10, ZNF687, TTN, SCOC, MTG1, OSMR,
CFAP96, POLR1E, STT3A, BEST1, GPATCH8, CASK, IGSF11, SMG7, GAL, TOP2A, GNG10, NALCN, H4C6, PRIM2, ACSL6, MID2, UBR7, DGCR2, PFDN6, FAM219B, TRPS1, OLFM1, ITGA2B, CHD6, MAPK4,
SOS1, ACTR6, PWWP2B, LRP12, MAP3K21, NAV1, RGPD8, CAMK2G, PDAP1, RNASEH2A, CACYBP, METTL14, SHD, SLC51A, PPT1, OFD1, DNASE1, C19orf44, MYO1E, SP1, DHX8, RB1, EXOC5, TTPA, SPIN2B
